Organism: Mus musculus
Source: Enrichr library RNAseq Automatic GEO Signatures Mouse
Set type: genes differentially expressed between conditions of a GEO RNA-seq study

Up-regulated or higher (250):
Adam12, Kctd12, Ccl2, Adamts12, Fmnl2, Sash1, Pdcd4, Fmo1, Adgra2, Tbx3, Mical2, Kctd15, Col12a1, Ntn4, Gxylt2, Aopep, Timp2, Bcar3, Steap3, Kalrn, Vsir, Calcoco1, Adamts4, Cdon, Emb,
Aebp1, Csrp2, Rarg, Sdc2, Septin9, Il1rl1, Fnbp1l, Col7a1, Olfml3, Ier5, Glis3, Nuak1, S1pr1, Pmepa1, Cd109, Golim4, Enah, Swap70, Nfkbia, Rcan2, Cdh11, Ipmk, Srpx, Lurap1l, Cdh2,
Dysf, Myo18a, Igfbp4, Cacna1c, Fgf7, Foxg1, Gpnmb, Npnt, Ndrg1, Tln2, Lama5, Unc5b, Arhgef17, Sertad4, Sorbs1, Dlx1, Col1a1, Rspo2, Adamtsl3, Ttyh2, Rftn2, H2-T23, Jag1, Fn1, Dusp10,
Il17rd, Nbea, Pam, Ptprj, Angptl2, Hs6st1, Myh10, Eno1b, Ccl7, Pde3b, Nav2, Shox2, Htra1, Plpp3, Svep1, Clmp, Hspb6, Crabp1, Hycc1, Trim47, Rbm20, Dtx4, Rai14, Sh3pxd2b, Tmem26,
Smarca2, Cxcl10, Plxnd1, Ccn5, En1, Postn, Ephx1, Adamts2, Rgs16, Kif21a, Sfrp1, Syne2, Arid5b, Prrx1, Vldlr, Prrx2, Efemp1, Tgfb3, Tnfrsf11b, Rybp, Osmr, Cachd1, Sdc4, Zfp36l1, Adra1d,
Gulp1, Fgd3, Slit3, Bpgm, Tanc2, Hmcn1, Fam20a, Dchs1, Loxl3, Fat4, Cnn2, Gpr176, S1pr3, Pdlim5, Col5a1, Igsf10, Pltp, Slc6a6, Ptpn13, Foxo3, Aspn, Ebf3, Adamtsl4, Nrg1, Rasa3,
Col18a1, Ell2, Myh9, Serpinf1, Cask, Vasn, Apbb2, Lima1, Aqp1, Cyp1b1, Csrp1, Lhx9, Rab23, Edil3, Cdc42ep1, Rasal2, Ada, Zfhx4, Cpne8, Septin8, Slit2, Tgfbi, Gstt1, Tbx18, Frk,
Map1b, Man1a, Peg10, Btg1, Wdfy1, Mef2c, Micall2, Ptgr3, Lgr4, Col6a1, Nr2f1, Lama4, Pdgfc, Tfap2a, Ccn2, Plec, Epb41l2, Deptor, Smoc2, Lxn, Mtss2, Palld, Itga7, Atp2b4, Ldhb,
Niban1, Tgfb2, Anxa1, Sgk1, Camk1d, Thbs3, St3gal1, Ubr5, Jun, Ctnnal1, Selenop, Hoxc8, Itga11, Plxna2, Tnfaip2, Id3, Col6a2, Lifr, Kif26b, Timp3, Prune2, Trio, Grem1, Spata13, Sipa1l1,
Dennd2b, C1qtnf6, Sulf2, 4930523C07Rik, Dclk1, Ltbp2, Prrc2c, Cemip, Tshz1, Nedd9, Cd248, F3, Myof, Lgalsl, Ncam1, Dkk3, Abca1, Sh3pxd2a, Slc6a9, Sorbs2, Pik3cb, Marcks, Ppp1r12a, Synpo, Pdgfrb

Down-regulated or lower (250):
9930111J21Rik2, Aacs, Abcg2, AC149090.1, AC152063.15, Acat1, Acot7, Actg2, Acvrl1, Adam19, Adam23, Adamts5, Adcy7, Adcyap1r1, Adipor2, Adk, Ak4, Aldoa, Alkal1, Anxa2, Apbb1ip, Apol9b, Arap1, Arhgap10, Arhgap22,
Arhgdib, Armcx2, Asb5, Asph, Atp1b1, Atp1b3, Avpr1a, Bicc1, Bmper, Bmpr1b, Bnip3, Bub1, C1d, C1qtnf3, Cad, Calr, Cavin2, Ccna2, Ccnb1, Ccnb2, Cd34, Cdc20, Cdc7, Cdca3, Cdh18,
Cdk6, Cdv3, Celf2, Cenpa, Cmtm6, Col4a1, Col8a1, Ctla2a, Ctsk, Cxadr, Cyb5b, Cyba, Cyp51, Dcn, Dhcr24, Dlc1, Dpt, Dpysl3, Dynlt1b, Dyrk2, Efnb2, Egfr, Elovl5, Elovl6, Emp1,
Eng, Eno1, Epha1, Eps8, Ero1a, Etfa, F2r, F2rl1, Fam162a, Fam171a1, Fbln2, Fdps, Fez2, Fhl1, Flrt2, Fmn1, Foxf1, Foxp2, Galnt18, Gapdh, Gas2, Gas7, Gask1b, Gata2, Gfpt1,
Glipr1, Gm13237, Gng12, Golm1, Gpd2, Gpi1, Gpx7, Gsdmd, Gstm2, Higd1a, Hmga1, Hmgb2, Hmgcr, Hmgcs1, Hmgn2, Hoxa11, Hoxd13, Hspa12a, Hspa12b, Idi1, Igf2bp2, Igfbp6, Impa1, Insig1, Jade1,
Jph2, Kdelr2, Kif20a, Kif23, Klhdc8a, Lbh, Ldha, Ldlr, Lgals9, Lipg, Lpar1, Lrp8, Lsp1, Lss, Fez1, Mab21l2, Maf, Magt1, Map3k20, Meis1, Meis2, Melk, Mgp, Mlec, Mlf2,
Mn1, Msmo1, Mtus1, Myl12b, Mylk, Naf1, Nans, Nasp, Ncor2, Nfkbiz, Nkx2-3, Nmt2, Npr3, Npy1r, Nr4a2, Nrep, Nrp1, Nsdhl, Obsl1, P4ha1, Pcdh19, Pclaf, Pdk1, Pdpn, Pear1,
Pfkl, Pgam1, Pgk1, Pgm2, Phf11d, Phlpp1, Pitx1, Pkm, Pknox2, Pla2g4a, Plac8, Plau, Plk2, Plod2, Pnp, Ppp1r3b, Prdx4, Prelid1, Prkar2a, Psmd2, Ptgis, Ptgs1, Ptgs2, Ptprf, Ptprn,
Tns1, Raet1e, Rbpms, Reep4, Rer1, Ripk3, Rspo3, Sc5d, Scd1, Scd2, Sema3a, Sema3e, Slc16a3, Slc1a6, Slc25a1, Slc2a1, Slc36a4, Snx5, Snx9, Acat2, Sod1, Xdh, Spry2, Ssr1, Stard4,
Surf4, Synj2, Tacc1, Tank, Me1, Tfdp1, Tfrc, Tgfbr2, Tgfbr3, Thsd7a, Tipin, Tkt, Tle1, Tll1, Tm4sf1, Tmsb10, Tnc, Tpi1, Tshz2, Ugt1a7c, Vamp3, Zfp52, Zfp521, Zfp703, Zyx

Gene set: Sfrp1 2-Expressing Cancer-Associated Population GSE154843 1
Study: GSE154843
